Organism: Homo sapiens
Source: CM4AI KOLF21J CRISPRi Gene Perturbation Atlas, Harmonizome

Up-regulated genes (184):
ABCB11, ACVRL1, ADAM29, AGO4, AIRE, AKAP14, ANGPTL5, ANGPTL8, ANXA10, AOC1, APOB, APOD, ASB14, ASB15, ASGR2, B4GALT4, BCAS1, C19orf67, C20orf204, C22orf31, C4orf17, CALB1, CARNS1, CDCP2, CDKL5,
CDRT15L2, CGN, CHRNA1, CIB4, CLDN10, CLDN34, CLDN4, CLEC12A, CLEC4D, CNIH1, COL24A1, COL8A2, COX4I2, CYREN, DEFB106B, DHH, DMBX1, DNAJC5G, EDDM3A, EFCAB9, EHD1, F2, FAM240C, FCGR2B, FCN1,
FIGLA, FOLR1, FOXS1, FUT6, GAD1, GC, GCM1, GCNT3, GFAP, GH2, GJB5, GLOD5, GMNC, GPR6, GRB10, GREM1, GRXCR2, HDAC10, HES5, HGF, HLF, HNF1A, IDI2, IFIT1B, IL17F,
IL17REL, IL1A, IL40, IQCF1, IRF5, ITGB3, ITK, KCNC2, KCNJ9, KCTD7, KIAA1328, KLHL10, KRR1, KRT72, LAMB4, LEPROT, LRRC18, LRRC46, LRRC73, LRRIQ3, MAGEB17, MAS1, METTL21C, MIOX, MUC16,
MYO1D, NINJ2, NLRP14, NPEPPS, NPIPA8, NPPB, NUDT8, NUTM2A, NXNL1, OLAH, OPRL1, OR1B1, OR2A25, OR3A1, OR52P1, PABPC1L2B, PAX2, PDC, PDE6C, PRAP1, PRSS57, PTK6, RAB40AL, RASGRP2, RASGRP3,
RFX4, RGL4, RHNO1, RIIAD1, RPS11, RSPH4A, SCN2B, SERPINA10, SIGLEC16, SKIC8, SLC1A5, SLC22A13, SLC22A7, SLC25A31, SLC25A34, SLC44A3, SLC6A13, SLC9C2, SMCP, SOAT2, SPATA3, SPDYE17, ST18, STMND1, STPG3,
SYCP2, TAF7L, TAS2R46, TBX1, TBXT, TCEA3, TCF21, TCF23, TDRD9, TEKT1, TEKT2, TEX26, TEX52, TFPI, TG, THRSP, TLR2, TMEM150B, TMEM255A, TMIGD1, TNFSF15, TNFSF4, TNFSF8, TPPP2, TRPC5OS,
TSPAN19, URAD, VAV1, WFDC13, WWC2, ZFYVE19, ZNF138, ZNF594, ZNF98

Silenced gene: TGIF2LX
